CPC016 MCF7 6H-halcinonide-10.0
Homo sapiens, Enrichr library LINCS L1000 Chem Pert

Set type: genes differentially expressed after treatment with a drug or compound
Resource: https://clue.io/

Up-regulated or higher (60):
- AASS (aminoadipate-semialdehyde synthase)
- ADAP1 (ArfGAP with dual PH domains 1)
- ADRA1A (adrenoceptor alpha 1A)
- AMZ2 (archaelysin family metallopeptidase 2)
- AP1M2 (adaptor related protein complex 1 subunit mu 2)
- ATF7IP2 (activating transcription factor 7 interacting protein 2)
- BBIP1 (BBSome interacting protein 1)
- C6orf62 (chromosome 6 open reading frame 62)
- CAPZA2 (capping actin protein of muscle Z-line subunit alpha 2)
- CD63 (CD63 molecule)
- CLCNKB (chloride voltage-gated channel Kb)
- CPA2 (carboxypeptidase A2)
- CREM (cAMP responsive element modulator)
- CUL9 (cullin 9)
- CYCS (cytochrome c, somatic)
- DNAI2 (dynein axonemal intermediate chain 2)
- EHD3 (EH domain containing 3)
- FGFR4 (fibroblast growth factor receptor 4)
- FPGS (folylpolyglutamate synthase)
- GPR22 (G protein-coupled receptor 22)
- GSAP (gamma-secretase activating protein)
- HEMK1 (HemK methyltransferase 1, mitochondrial release factors N(5)-glutamine)
- HNF4A (hepatocyte nuclear factor 4 alpha)
- IDUA (alpha-L-iduronidase)
- IL13RA1 (interleukin 13 receptor subunit alpha 1)
- IL16 (interleukin 16)
- ITGB3 (integrin subunit beta 3)
- ITIH3 (inter-alpha-trypsin inhibitor heavy chain 3)
- ITPK1 (inositol-tetrakisphosphate 1-kinase)
- KAT8 (lysine acetyltransferase 8)
- KCNK15 (potassium two pore domain channel subfamily K member 15)
- KIDINS220 (kinase D interacting substrate 220)
- LLPH (LLP homolog, long-term synaptic facilitation factor)
- MACF1 (microtubule actin crosslinking factor 1)
- MAPRE3 (microtubule associated protein RP/EB family member 3)
- MLEC (malectin)
- NALF2 (NALCN channel auxiliary factor 2)
- NCKAP1 (NCK associated protein 1)
- NFATC3 (nuclear factor of activated T cells 3)
- NFKBIA (NFKB inhibitor alpha)
- NRXN3 (neurexin 3)
- NTRK2 (neurotrophic receptor tyrosine kinase 2)
- NUDT7 (nudix hydrolase 7)
- OAT (ornithine aminotransferase)
- PDK3 (pyruvate dehydrogenase kinase 3)
- PDLIM4 (PDZ and LIM domain 4)
- PEG10 (paternally expressed 10)
- PGM5 (phosphoglucomutase 5)
- PIP (prolactin induced protein)
- PIP4K2A (phosphatidylinositol-5-phosphate 4-kinase type 2 alpha)
- PITPNM1 (phosphatidylinositol transfer protein membrane associated 1)
- PLEKHH3 (pleckstrin homology, MyTH4 and FERM domain containing H3)
- SIGLEC8 (sialic acid binding Ig like lectin 8)
- SPICE1 (spindle and centriole associated protein 1)
- TAFAZZIN (tafazzin, phospholipid-lysophospholipid transacylase)
- TCTN3 (tectonic family member 3)
- THG1L (tRNA-histidine guanylyltransferase 1 like)
- ULK2 (unc-51 like autophagy activating kinase 2)
- ZXDB (zinc finger X-linked duplicated B)
- ZXDC (ZXD family zinc finger C)

Down-regulated or lower (51):
APBA1 APRT ASMT ATXN7L1 BABAM2 BCAT2 BMP15 CACNB1 CD7 CLTB COBLL1 COL8A1 CUL5 DDX19A DLEC1 DLK1 DMWD DPYD DR1 DRD1 ENPP1 EPOR EVL FBXO38 GP2
GULP1 HMBS HSPH1 ITGA4 KCNN3 MELK NR1H2 OR10J1 PAX8 PNKP POLR1HASP PSMB10 STK10 ZNF839 ZNF84 ZNF862 ZNF93 ZNHIT1 ZNRF4 ZP2 ZPBP ZRSR2 ZSCAN12 ZSCAN16 ZYX
ZZEF1
